Organism: Homo sapiens
Source: CM4AI KOLF21J CRISPRi Gene Perturbation Atlas, Harmonizome

Up-regulated genes (214):
AATF, ABCG8, ABRA, ACSS2, ADGRE3, ADTRP, AGK, AIM2, ALG10B, APOA2, APOC4, ATP8B4, AWAT1, C1orf146, C1orf87, C1QL2, C4orf17, C6, C9orf43, CACNG3, CALHM5, CASQ1, CCDC87, CCER2, CD48,
CD86, CDKN1A, CFAP119, CFAP126, CFHR3, CHADL, CHIA, CHN2, CIMIP2C, CLEC3B, CPO, CRTC1, CXorf58, DEFB106B, DGCR6, DNAAF8, DNASE1L2, DRD4, DSG3, DTNA, DYNAP, DYNLRB1, EDAR, EEF1AKMT3, ENKUR,
EOLA1, EPHA5, ERVFRD-1, EXTL3, F5, FAM181B, FAM204A, FAM209A, FBXO39, FCHSD1, FGFBP1, FMOD, FNDC3A, GABRA4, GALNT18, GC, GCM1, GGN, GJB1, GNG13, GRAP2, H1-6, HBG2, HBS1L, HCRTR1,
HS6ST1, HTR3E, IBSP, ICAM1, IL17B, IL19, INTS9, ITPKA, IYD, KCNA6, KCNA7, KCNN4, KLK12, KLRF2, KRABD1, LAIR1, LAMA4, LGR5, LILRB4, LILRB5, LIM2, LOC124905976, LRRC24, LRRC70, LTK,
MAP6, MAPK1, MARCHF9, MEPE, MOB3C, MPIG6B, MPV17L, MT1X, MT2A, MTTP, MUSTN1, MYEOV, NEUROG3, NFIA, NIM1K, NKX1-2, NR2E1, NUTM2F, NWD1, NWD2, OCM, ORM2, P2RY2, PCDH12, PCDHGC3,
PHOSPHO2, PIK3C2G, PITX3, PKD2L1, PLAAT4, PLEKHG7, PLVAP, PMS1, PNOC, POLR1H, POTEI, POU5F2, PPP1R14C, PRB3, PRELP, PREPL, PRH2, PRICKLE4, PRR22, PRRX1, PRSS22, PSORS1C1, QRFP, RAC2, RAD9B,
RBBP8NL, RGCC, RGS21, ROBO4, RPL39, RTN1, RTN4RL1, S100A12, S100A9, SDHAF4, SEC14L3, SELE, SHISA3, SIM1, SIRPB2, SIRPG, SLC17A8, SLC22A25, SLC6A20, SLC9A7, SLC9C2, SOWAHB, SPATA12, SPDYC, SPI1,
SPMIP7, SRBD1, SRGN, STRA8, STYXL2, SUPT20HL1, TAL2, TAS2R43, TECRL, TECTB, TF, TFAP2A, TFAP2E, TGM4, TICAM1, TIMD4, TKTL1, TMC3, TMEM101, TMEM238L, TNNI1, TNRC6B, TSHZ3, TSPAN32, TTC13,
TWIST1, UCP3, UGT1A10, VIL1, WDR47, WRAP53, ZACN, ZBED6, ZC2HC1B, ZNF491, ZNF562, ZNF575, ZNF648, ZNF846

Silenced gene: POLG2
